Gene set: MGS1309 Murine left ventricle age30wk v newborn GSE51483
Species: Mus musculus
Database: Enrichr library SysMyo Muscle Gene Sets
Study: GSE51483
Set type: genes differentially expressed in disease samples or models against controls
Resource: http://sys-myo.rhcloud.com/

Up-regulated or higher (97):
Trip10 Fndc5 Kcnd2 Asb15 Dym Ces1d Parp3 Svip Ivd Gda Bcl6 Tmod4 Oxct1 Pptc7 Creg1 Stk40 Thrsp H2-Ab1 Bdh1 Bckdha Plin3 Eef1a2 Rxrg Mid1ip1 Rpl3l
Ly6a Gbp2 Lrg1 Txlnb Kiz Agpat2 Me3 Coq10a Pcnt Optn Pcca Lpl Trabd2b Ephb1 Perm1 Bag3 Ank Slc41a1 Dipk1b Fmo2 Aldh6a1 Gpc1 Cxcl14 Epha4 Pxmp2
Dnajb2 Atp1a2 Asb14 Fmo5 Jam2 Taf1a Amy1 Lrrc2 Gstm1 Hrc Ttll1 Nampt H2-Aa Sqor Coq8a Dgat2 Gabarapl1 Rai2 Acss1 Cmya5 Lpin1 Trim54 Sh3rf2 Limch1 Tmem205
Ano10 Rap1gap2 Pah Lmod2 Pink1 Mal Fitm2 Rab28 Gstk1 Hspb8 Plet1os Myot Acsl6 Art1 C1ra Tmem271rt Plaat1 Slc2a4 Slc25a29 Psme4 Gsn Myh11
